Gene set: PF 4800567
Species: Homo sapiens
Database: Enrichr library Proteomics Drug Atlas 2023
Set type: proteins whose abundance changes after treatment with a compound
Resource: https://www.nature.com/articles/s41587-022-01539-0

Up-regulated or higher (145):
ABCA13, ABCD4, ABHD17B, ACAP3, ADAM19, ADCY10, ADGRG1, AGAP1, ALG12, ALK, ALPK1, ANO8, APBB1, ASIC1, ATG4A, AZIN1, BCO2, BDP1, BMERB1, BOLA1, BTG3, CASP9, CCDC28A, CDC26, CDK18,
CDON, CELSR2, CEP57, CKS2, CNNM1, COA5, COX6B1, CSNK1D, CSNK1E, CTHRC1, CUL9, CYP24A1, DHRS1, DHRS3, DLG1, DMWD, DNAJC14, DUSP6, EGR1, FAM193B, FAM199X, FAM53C, FAM89A, FBF1, FDFT1,
GAB1, GAS2L1, GPANK1, GRK5, GTF2A1, HEXD, HGH1, INPP5E, INPP5J, IQCE, KCTD21, KMT2B, LAPTM4A, MAP2K5, MCM9, MFSD6, MIGA2, MNX1, MON1A, MRC2, MSMO1, MYADM, MYBL1, NCOR1, NHS,
NPDC1, NR1D2, NRIP1, NUCB1, NUCB2, NUDT8, PAQR7, PDK1, PGLS, PJA2, PLEKHA7, POLR2J, POLR3H, PSMB9, PTMS, PTPN3, PTPRB, PTPRU, RAP1B, RBL2, RCAN1, RFX7, RGL3, RNF145, RPL37,
RREB1, RUNX3, S100A14, S100A5, SAMD12, SCAP, SCD, SEMA3A, SEMA3B, SH3BP5, SHROOM1, SINHCAF, SLC25A23, SLC35A5, SLC66A2, SNX29, SP140, SSNA1, STK35, SVBP, TATDN2, TFPI, THSD4, TJP3, TMEM200A,
TMEM59, TMEM87B, TNNC2, TPGS1, TRIM2, TSTD1, TTLL4, VDR, VIM, VPS37B, WDFY2, ZBTB45, ZC3H12C, ZDHHC20, ZFYVE26, ZNF189, ZNF367, ZNF544, ZNF76, ZNF768

Down-regulated or lower (146):
ABCC9, ABHD2, ADAM22, AEN, AGRN, ALDOA, ARG2, ARHGEF4, ARIH2, ATP13A2, ATP6V1F, AXIN2, BDNF, BMPR1A, BMPR1B, BTBD3, C1QTNF3, CAPN6, CAV1, CCDC14, CCDC158, CCDC85C, CCDC9B, CCNE1, CCNG1,
CECR2, CEMIP, CERK, CFAP36, CHKA, CLN3, CNEP1R1, CPA4, CRELD1, DCAF16, DEF8, DISP2, DNMT3B, DPY30, DUSP5, ELFN1, ELK3, EMC10, ERO1B, F13A1, F3, F5, FBRSL1, FBXL3, FHIT,
FOSL1, FUBP1, GALNT13, GAS6, GGT1, GPD1, GRTP1, GSTO1, HGFAC, HLA-B, ICAM5, ICOSLG, IFT57, IGFBP2, INO80D, INTU, IQCJ-SCHIP1, JMJD4, JPT2, KIAA0825, KLHL18, KLK7, LAMB3, LAP3, LRP6,
LRRC28, LYST, MALRD1, MARCHF7, MAX, MB21D2, MCPH1, MED4, MEST, MINDY2, MINDY4, MPHOSPH9, MSANTD4, NBEAL1, NDUFAB1, NIPA1, NUDT14, NUDT18, ORC3, P2RX4, PCBD2, PDE4DIP, PDLIM1, PEX26, PEX7,
PIGL, PLCD1, PLD6, PLEK, PRKX, RAB36, RETREG3, RFXAP, RHBDF1, RLIM, RNF4, RPP21, RUSC2, S100PBP, SAYSD1, SEC22A, SERPINE1, SESN1, SETD9, SLC41A3, SLC44A2, SLC7A6OS, SNX25, SRA1, SYBU,
SYDE1, TACC3, TBX3, TDG, TEPSIN, TGFB1, THBS1, TNFRSF12A, TRIM7, TTC13, UBXN1, VGF, WRAP53, WTAP, ZFHX2, ZNF197, ZNF22, ZNF268, ZNF337, ZNF548, ZNF551
